Set: LMNB2
Organism: Homo sapiens
Source: Harmonizome dataset CM4AI KOLF21J CRISPRi Gene Perturbation Atlas
Set type: gene perturbation
Association: gene-gene perturbation associations by differential expression of gene A following perturbation of gene B
Measurement: gene expression by RNA-seq
lamin B2. This gene encodes a B type nuclear lamin. The nuclear lamina consists of a two-dimensional matrix of proteins located next to the inner nuclear membrane. The lamin family of proteins make up the matrix and are highly conserved in evolution. During mitosis, the lamina matrix is reversibly disassembled as the lamin proteins are phosphorylated. Lamin proteins are thought to be involved in nuclear stability, chromatin structure and gene expression. Vertebrate lamins consist of two types, A and B. Mutations in this gene are associated with acquired partial lipodystrophy. [provided by RefSeq, May 2012] (NCBI Entrez Gene Database, 84823)

Increased expression (208):
OASL, MYO1G, LBX2, LAMP3, LGI2, TBX1, FRG2C, MEIOB, PRR22, RAD51AP2, ARHGAP36, TNNI1, PPBP, AMBP, NT5C1B, GPR62, PCDHA13, EPCIP, H4C11, OPALIN, OPTC, SERPINB8, ABCA4, VXN, ETV7,
STING1, CPB1, PDZD9, AFM, RPEL1, TMEM176B, CABP4, SCG2, ZAP70, PDE6C, TMPRSS11F, HLA-DPA1, CCDC116, OR2AG1, LRRC56, EDDM3A, ACY3, C1orf146, MYOM3, OR5V1, TAS2R1, ASPA, SETSIP, ADH1B, CRYAA,
OLFM4, BMP8B, FER1L6, HBA2, FRMD7, CLEC6A, VSIG8, TMEM40, STMN4, ELOVL3, TRPC7, PROP1, UNC93A, C3AR1, OTOF, PLG, PCLAF, RTL9, TRARG1, PLPP4, DEFB131B, H4C16, MS4A3, OR10AG1, RAB44,
LGALS7B, NXPE1, TACR2, CATSPER1, ZIC4, DMBX1, IL6, TLR7, GZMA, C1QL3, C1QTNF9, EXOC3L4, CLDN24, RGS21, ABHD15, OR2D2, GNG5B, CYSLTR1, GML, FBXO40, CHST5, PMP2, MUC7, TESPA1, HLA-DQA1,
TCF21, PTPN20, BSPH1, ANKRD55, VHLL, PRF1, OR9A2, WFDC6, CALHM3, CLDN34, NOG, VWA3B, REST, ERICH3, SHOX2, CH25H, DNAJB13, UTS2B, KMO, TMEM52B, SMPD3, LMX1A, KCNA6, NLRP8, ICAM2,
KRTAP4-1, WFDC11, GHRH, IL25, TRIM7, ANGPTL5, CYP3A43, SIGLEC11, SLC38A8, NMUR2, HIC1, POU4F1, CFAP144, RRH, CAPN9, ADAMTS9, NUP155, MRPL34, ACAA2, SEL1L3, H3C1, AMER2, FBXO38, IFNAR1, WDR77,
SPECC1, DHX35, PEG10, KLHL27, RPL13, BIRC6, TNR, RPS16, CYB5B, INHA, ZNF750, AGA-DT, GABRR1, CPNE5, CLEC19A, PRSS53, FZD6, ZFHX4, CLUH, FAM177A1, RPN2, TIMM23, GARNL3, PIH1D2, PTH,
CYB561D2, B4GALNT2, LRRC63, TSPAN33, SNX6, ALKBH8, LSM1, PPIL1, ZNF507, IRX2, BCKDK, GSTZ1, JUNB, IFIT1, ARID4B, GAS6, BLVRA, NUDT22, CGREF1, LZTS2, TRIB2, PPM1K, SDC2, PAXIP1, CLDN3,
LAMTOR3, SELENOW, CENPW, CCNG2, CRELD1, PRMT9, MUC12, KCNJ8

Decreased expression (96):
ITGB4, LMNB2, SH3TC2, THEM6, VPREB3, FGF20, GPRASP3, GRM2, PTPRN, TFAP2C, ADAM29, PNPLA1, PRDM16, IER5L, LIPH, TRAF3IP3, PAPOLB, LOC390937, DAND5, PIK3C2G, CCDC83, FADS6, TEX29, LOC124902436, DNAI7,
RAG2, GBX2, CTSO, CCER2, TBC1D28, CALR3, ASIC4, VWA7, OR2F1, PRRT1B, MUC3A, BCORL1, FAM110D, FKBP6, RAB12, CHRM3, PLCG2, TNIP1, ITGB3BP, DNAJA2, CRB2, CYLD, CDK12, VPS33A, GOLIM4,
CNTLN, HYPK, UBE2H, SMARCD3, IL11RA, EGFLAM, TMEM185A, KCNE3, RTN1, ABI3, MROH6, ADIRF, FAM178B, CCR10, IFI35, TP53INP1, PGM1, MAGI2, GRIN3A, SYCP3, PCDHGC3, ZGLP1, KLHL31, CFAP119, TMEM61,
ZNF300, XTBD1, DENND6B, SLC33A2, CHORDC1, RAVER2, TMEM64, PAQR9, NCR1, ADAMTS4, GNB1L, NFKBIA, NECAB1, AVEN, AARS1, TMEM131L, ADAT2, AKT1, SP110, GPR137B, UST
